# App Endosomal B-Ctfs Ab GSE128344 3

Organism: Homo sapiens
Source: Enrichr library RNAseq Automatic GEO Signatures Human
Set type: genes differentially expressed between conditions of a GEO RNA-seq study

Up-regulated or higher (250):
ETV1, VIP, ILK, CDKN1A, ZIC4, SHMT2, PAX6, MTTP, SPEF2, INA, MYBL2, CFI, MGST1, SEPTIN10, GNG5, CRYZ, GNRH1, PTGR1, VWC2L, RGS3, TRO, BCAN, DUSP15, SEPTIN2, S1PR1,
PCCB, H1-5, C22orf42, NES, ECT2, ZNF423, CRYBG3, GSTP1, GLDC, CACHD1, SLC7A11, ALDH2, CHD7, VIM, NEFL, MASP1, CENPF, PPP1R17, FBLN1, MACROH2A1, GLUL, PTMS, NEFM, TNFRSF1A, DNAH14,
ADAMTS9, AASS, ZIC3, H2AC11, CNN2, CHMP4A, GAB2, BABAM2, NOTCH1, KCNN3, H2BC18, GM2A, OARD1, FERMT2, EGFR, SYNM, CD99, CXXC5, EZR, MMRN1, FREM2, ZIC5, SEPTIN9, SERPINF1, ALDH18A1,
TIMP3, HADHA, STAT2, MFAP2, QKI, HSD17B11, SEC24D, H2BC9, CALD1, STK33, TMTC2, SH3PXD2B, H1-3, DCBLD1, CAST, GDI1, BEX5, ID1, TTC8, ZFPM2, AARS1, GABRG1, VCL, ADGRV1, BAIAP3,
SOX2, FKBP10, S100B, CTNNA1, SALL3, TEAD1, BTBD3, STAT3, CD55, ZIC2, ANP32E, IQGAP2, TAC1, STPG1, PIR, CPS1, PMP2, QARS, PLCG1, NQO1, F3, TRIM36, CDK1, ADGRG6, SLC25A13,
FGF19, EEF2, FLNA, ARHGAP12, TTN, ARL2-SNX15, PLPP3, TXNIP, KIF11, FGFBP3, PCCA, MRC2, SCGN, SOX6, FDPS, MYO10, RAB31, SEMA5A, LHX9, LIPG, BCAT1, CMTR1, FBLN5, HAS3, MYH9,
DLK1, CA14, PFKL, SRRM4, GFRA1, DDX24, TUBB4B, ABLIM1, ANGPTL2, HLA-A, TOP2A, ACADVL, RADX, RP11-162P23.2, MTAP, ARHGEF6, RIT2, LAP3, ZFP36L1, OTX2, CTSH, HNRNPF, ACAA2, HSPB1, CHEK1,
IQGAP1, TNC, MFGE8, FXR1, DECR1, PTGDS, SCRG1, ELAC2, ZNF521, CPXM1, CPNE1, GOT1, SMCO3, OCLN, DCDC1, SLC44A2, PABIR2, PROM1, DUSP6, ANXA6, MDK, RFTN1, TAPBP, GPC3, CNN3,
PLEKHG1, HADH, GFM1, FABP7, GJA1, H2AC18, ALDH7A1, ASPM, GON4L, HSPA1B, CALB1, ANXA5, NAALAD2, PCSK1, NOTCH2, ILDR2, HSPA4L, SLC4A7, XPC, H3C7, SND1, SDHA, CCNB1, PCDHB5, PYGB,
TP53, ZIC1, PRC1, CRYAB, ANXA2, SPP1, FIG4, H3C12, PHGDH, GYG1, DCN, ALDH1L2, MTARC1, TAF15, GGCT, UGT8, ASS1, CRAT, ANXA3, CHRDL1, AKAP8L, TNMD, CA12, SULF1, RPH3A

Down-regulated or lower (250):
TAF13 PDE1A NECAB1 CDS1 TAPT1 FAT1 PSMA5 EPHA3 ARSB CLCC1 PCLO NDUFA5 ABCA5 IFITM1 NDST3 NEUROD6 ZNF300 ZNF560 DAB1 KCNH5 ZNF711 STT3B LMO7 OSBPL6 GPR21
SERPINA3 NEUROD2 NPNT RBFOX1 POLR2B SCIN CX3CR1 KCNA4 RUNX1T1 CACNA2D1 TPD52L1 NDST4 CNIH3 ZNF682 SLC16A7 UNC5C ANKH INTS7 KCNA2 FAM135A GDF10 RORB PLXND1 LAMA1 HGSNAT
PBX3 PBX1 WDR74 ZNF793 ATP8A1 ULK4 ARPP21 LUC7L STRIP1 GABRA1 SERTAD4BP NRAS AP1S2 RBP4 GALR1 PRDM8 DSCAML1 TOMM20 PPP3CB UBXN2B SSTR2 DCAF6 HIPK1 GPR22 GRM3
ATRNL1 TRH NTNG1 PAPPA2 CSGALNACT1 CAMK4 GPM6A GOLGA4 RSPO3 HCN1 GPR158 SLC49A4 SPHKAP SGPP1 SEMA3A ZNF562 CAMK2N1 GABRG2 GLRB CRIM1 PTPRK NXPH3 PCDH11Y SPCS3 KCNJ4
SLC17A7 PTPRU MLIP HOMER1 SH3GL2 NRGN SLC17A8 SCG5 LRIG2 RNASEH2B ARHGAP20 HACD2 RGMA OTOGL TTC14 TAFA2 NNAT CYRIA RP11-632C17__A.1 CX3CL1 HCRTR2 HTR2A TMEM163 NETO2 FAT3
GUCY1B1 GPRIN1 ACKR3 ABHD13 ZNF429 CACNA1E CEPT1 CCN1 LMO3 MEIS1 SYNPR DOCK9 CDH7 LCLAT1 KCNJ16 OPRM1 TMTC4 ZNF566 TLL1 GNAQP1 NELL2 NXPH2 BMERB1 PDGFC BCL6
CACNA2D3 ATP5PB LAMP5 NEBL ID2 CELSR2 ZFP69B BCAS2 EGLN3 PGAP1 ZNF540 SLA B3GLCT NGEF PPP3CA LMO4 ST7L GRIA3 FBXW7 MAGI3 MATN2 GUCY1A1 STK17B FGD4 TIAM1
EFNB2 NPY1R LRP1B SH3RF1 BACH2 GADL1 BTBD1 PCDHGB5 LINGO2 C1QL3 IGF1 HIVEP2 ZNF542P SOSTDC1 NETO1 ATP2B2 SLC6A17 PCDH11X PDE3A SLITRK1 RAPGEF4 HPCA UNC5D ZBTB18 HPGD
IGFBP5 ZNF506 PCDHB8 LAMTOR5 SOX5 PDYN UFM1 PALMD CLSTN2 PDGFD MN1 EBF2 BCL11A GPRIN3 ZNF354C OMG ZNF578 FRZB ZNF37A SORT1 TRIM33 RAP1A ABRACL RASGRP2 SLC30A10
RGS17 EEIG2 NTS SLC1A2 SLITRK4 CXCR4 B3GALT1 ACVR2A B3GNT2 GMFB PDE10A SYT10 SSBP2 SORL1 SERTAD4 NPAS2 DPP10 EPHA6 GRM1 FAM81A TPBG B3GALNT1 CRTAC1 EPCAM BCL11B

Study: GSE128344
